VX 39793 human GSE33606 sample 3345
Homo sapiens, Enrichr library Drug Perturbations from GEO

Study: GSE33606
Set type: genes differentially expressed after treatment with a drug or compound
Resource: http://www.ncbi.nlm.nih.gov/geo/

Up-regulated or higher (220):
ACTR3B, AFMID, AIRIM, AKAP17A, ALMS1-IT1, ANKRD17, AOC2, APTR, ARL14, ARRDC4, ARSK, ATXN1L, BAG5, BAGE4, BBS12, BRAP, BTBD3, BUD13, BYSL, C17orf100, C1orf52, C2orf15, C3orf52, C6orf47, CAMSAP3,
CCDC121, CCDC134, CDADC1, CDC42, CEP19, CHCHD7, CHI3L1, CHRAC1, COG3, COXFA4L3, CRP, CYB5D1, CYP1B1, DCUN1D2, DDX20, DDX43, DEDD2, DFFB, DNAJB4, DNAJB9, DUOX2, DUSP12, E2F6, EAF1, EFCAB7,
EFNA4, EID2B, EID3, ELL3, ENTPD7, ENY2, EPB41L4A-AS1, FAM117A, FAM217B, FAM222A, FASTKD5, FICD, FKBP14, FOXA1, GABARAPL1, GAN, GMNC, GNL2, GNL3, GNPDA2, GORASP2, GPER1, GPR137C, GPR37, GUSBP15,
H3C1, HAUS3, HERPUD1, HSF2, HSPA13, HSPA14, HSPA1B, ICE1, IFT70B, IRS1, KBTBD6, KBTBD8, KCNJ8, KCTD11, KHDC4, KMT2C, LIAT1, LINC00621, LOC100130744, LOC100133660, LOC100134445, LOC100287515, LOC100288092, LOC100289049, LOC100505727,
LOC100505729, LOC100506090, LOC100506935, LOC100506948, LOC100507634, LOC100996579, LOC101928858, LOC154761, LOC157562, LOC284242, LOC285835, LOC653513, LOC728903, LONRF2, LRIF1, LRRC58, LRRC8A, LRRC8E, LYSMD3, MALT1, MAMLD1, MBL1P, MED10, MIR22HG, MIS12,
MMP12, MSANTD4, MTA2, MX1, N4BP2, NCBP2AS2, NCR3LG1, NFXL1, NFYA, NUP160, OSGIN1, PAXIP1-DT, PDRG1, PFKFB3, PHF14, PIGA, PPP2CA, PPRC1, PRKAG2-AS1, PRMT9, PSMD11, PSMD9, PTBP2, PTGFR, PWWP2A,
R3HCC1L, RAB7B, RBBP5, RBM25, RIOK2, RNF113A, RNF148, RNF4, RSRP1, RTL10, RWDD2A, S100A13, S100A2, S100A3, SALL1, SEC22A, SERPINB2, SHROOM2, SLC13A5, SLC16A14, SLC25A17, SLC35G2, SLC67A2, SLC9A3-OT1, SLFN5,
SLITRK3, SMN2, SNHG1, SNHG15, SNHG17, SNHG7, SOX7, SPRY3, STAM, STEEP1, SURF6, TENT4B, TGIF2, THAP5, TIGD1, TLR1, TMED7-TICAM2, TMEM163, TMEM170B, TMEM185AP1, TOLLIP-DT, TRIM27, TRIM39, TUBGCP5, TVP23B,
UAP1, UBE2J1, UTP15, WDCP, WDR45B, WDR53, WRN, ZBED8, ZBTB18, ZBTB24, ZFY, ZNF165, ZNF225, ZNF263, ZNF385B, ZNF652, ZNF680, ZNF786, ZSCAN16, ZSCAN21

Down-regulated or lower (380):
PMEPA1, THBS2, SNCAIP-AS3, CYP1A2, FBN1, TMEM255A, BICC1, FMO4, HMCN1, C3orf85, ZFPM2, CHAC1, LY96, AKR1B1, SUGCT, MGC70870, DAO, PCED1B, NID2, HAO2, CKAP2L, ATG4C, CYP4A22, TMEM98, GNG11,
CTHRC1, SULT2A1, RTP3, NFKBIZ, CLDN7, CDH19, COX7A1, HNF4A-AS1, ANXA1, GEM, SLC16A10, C1QA, OMA1, OLFML2B, SYNE3, TUBA1A, SORL1, ACBD4, FMO1, ZNF367, C1QC, CCDC102B, IL13RA2, AGXT, CYP26A1,
FOLH1B, AXL, FCER1G, LOC101927934, SUDS3, LOC652993, PLAT, TM7SF2, GPM6B, SLC25A34, CSF1R, CYAT1, MEF2C, SLC16A4, OLFML3, DDIT4, PIPOX, TSPYL5, PTGER2, LOC101928505, ELMO1, LTBP1, GPR34, CNTLN, CD163,
DCN, AIF1, ARB2A, C7, LOC149703, TFPI2, PAPPA, RAB34, GPX8, COL6A3, SLC23A1, PRKAR2B, HEATR5A, GSTP1, DACT1, NAT2, TYRP1, ITGAL, IGFBP5, NEDD4, ADIRF, IL15RA, MOGAT2, PLAU, CNRIP1,
IYD, LOC100507511, FBLN5, FOSB, COTL1, HOGA1, VCAM1, LEAP2, SELENOM, CYP2B7P, ASPN, CNTN4, NDN, AADACP1, ANGPTL8, PRTFDC1, PLIN1, WEE1, SERPINE1, TNFRSF21, VCAN, ASAP2, TCEAL7, LY86, HCK,
MTHFD2, GNAL, LOC101928565, MS4A4A, TMEM53, PLA2G4A, SCFD2, LOC101927851, SPARCL1, VSIG4, LGALS4, ITGBL1, GFPT2, UGT1A8, ITGB8, MAB21L3, LOC100506870, TM6SF1, ELOVL6, TGFB1I1, PTX3, HLA-DRA, SPOCK1, ACE2, PLPP4,
ARHGAP6, KMO, INSC, BASP1, COL1A2, IL18, TRPM8, GMFG, NEURL1B, VSIG10L, RUMY4, IGFBP7, MAP1B, TYROBP, ALOX15B, EDNRA, CYP2B6, ADORA3, OVOS2P, CCN4, R3HDM2, DET1, THBD, LXN, EXTL2,
GBA3, DGAT1, RNASE6, CD52, LTBP2, SPARC, DDIT3, EVI2B, SRPX, GLYAT, FYB2, C11orf96, ITGA2, LMNB1, IL6, TMEM139, CPVL, LINC00886, IP6K3, TCF4, MPEG1, COLEC10, CCL2, LGALS1, ITPR2,
TIMP4, LINC01093, CCDC196, MAN1C1, SIGLEC10, TAF1A-AS1, FGF21, AGTR1, PTPRZ1, IFI16, TBCK, KANK4, SLC10A1, ANKRD1, UPP2, CEP55, PLA2G7, MGP, BTBD8, FPR3, KLB, SLC7A7, SLC4A4, JUNB, IGHG2,
COL8A1, ACP5, COL4A1, MS4A7, RBP5, LOC100506325, SKAP1, MAMDC2, IL33, NAP1L3, SLC38A6, FHL2, ANGPTL4, SLC17A3, ROBO1, PIK3C2G, CYP4A11, CRYAB, SLC22A1, CRIM1, HTR2B, ALDH3A1, HMOX1, TFF1, AKR1C4,
ACOT13, CACNA2D1, DEPDC1, SEMA3C, GSTA3, CCR1, COLEC11, JCHAIN, RORC, HLA-DMB, SCAPER, ADAMDEC1, FGL2, LAMB1, TNFSF4, ANK3, SMCO4, SPC25, TTR, COL3A1, ID1, HCLS1, HMGCS2, NIPSNAP1, TIMP3,
LYZ, L3MBTL4, NRXN2, LPP-AS2, NQO1, UNC93A, ID3, HSD3B1, LOC100132891, C9orf152, MPDZ, FAM111B, CYP4F3, ELF3, CPED1, VEGFC, MINDY3, GPNMB, CTSK, SLC25A33, FOXF1, NCKAP5, EFNA1, RAB31, NETO2,
LRRK2, TAT, CYP2A7, APOF, CCN3, NUP50-DT, DENND2D, HISLA, EDNRB, GPR160, H19, TIMP2, SLC25A25-AS1, CEBPD, COL4A2, FKTN, SLAMF8, GSDME, COL5A2, NEXN, AFM, AKR1D1, MPZ, GSAP, BHMT,
CUTC, PTGS2, C3AR1, CYP4X1, CLDN2, SLCO2B1, FBXO8, FAP, ZMYND12, TIMP1, CYP2A6, KCTD12, RMI2, MS4A6A, FMNL2, OTC, PIR, PLP1, KIF11, KIF15, SELE, LOC100507248, MOGAT3, HLA-DRB3, MYOT,
ACOX2, TENM2, LOC100509635, ADA2, DDC, UTS2B, MRAP, PXDN, LRRC19, PTGS1, PRR16, LECT2, LUM, AMIGO2, TTC39B, S100A4, EVI2A, E2F8, C1orf162, S100P, MPV17, WDR76, C10orf126, CCL15-CCL14, VGLL3,
ACSL3, EPHX1, C1QB, FGF14, CRACD
